Organism: Homo sapiens
Source: Enrichr library LINCS L1000 Chem Pert Consensus Sigs
Set type: genes differentially expressed after treatment with a drug or compound
Resource: https://maayanlab.cloud/sigcom-lincs/#/Download

Up-regulated or higher (246):
ADAM19, ADAMDEC1, ADD3, ADH1C, AGPS, AIM2, AKAP12, AKR1D1, AKT3, ALCAM, ALDH3B2, ALG8, AMMECR1, ANO1, ANXA1, ANXA3, ARAP2, ASPH, ATOX1, ATP13A3, ATP6V1D, AZGP1, BHLHE41, BUB1, C3,
CA2, CAPN3, CCDC86, CCL19, CCL21, CCNA2, CCNB2, CCND2, CCNF, CD1E, CD200, CD48, CDH2, CDK14, CFH, CHD7, CHEK2, CHORDC1, CHST2, CLIC2, CLIC3, CMC2, CNN1, COL4A6, COX7B,
CP, CPVL, CRABP1, CREB3L1, CSRP1, CXCL10, CXCL11, CXCL12, CXCL13, CXCL9, CYC1, CYP2E1, CYP4F3, DHRS2, DNAJA1, DNAJB6, DST, DTX4, EHF, EIF5, EIF5A, ELF5, ENTPD1, ENY2, EPCAM,
EPHB2, ERGIC2, ESRP1, FABP1, FAM162A, FANCI, FGF1, FGL2, FOLR1, FUT8, FZD10, GAB2, GALNT3, GBP1, GCH1, GGH, GNAS, GNG11, GOLGA8A, GOLT1B, GPX2, GRK5, HACD3, HAT1, HLA-DPB1,
HMGCS2, HMMR, HNMT, HNRNPL, HOMER1, HSD17B2, HSD17B6, HSPA14, HSPA6, HSPA8, HSPH1, ID4, IFI16, IFIT1, IFT25, IGF1, IGF2BP3, IKZF1, IL6, IQGAP2, IRF4, ITM2C, KAT6B, KIF14, KLK6,
KRT15, KRT23, KRT7, KYNU, LANCL2, LBH, LCN2, LIMCH1, LIPG, LPXN, LRIG1, MACF1, MAGEA12, MAGEA3, MAGEA6, MAPK13, MBD2, MELK, MEX3C, MIS18BP1, MNAT1, MSH6, MTDH, MYH11, NAB1,
NAV3, NFE2L2, NFKBIE, NPAS3, NQO1, NT5E, NTRK2, NUAK1, OAS1, OSTF1, OXTR, PAK1, PARP8, PCDH9, PCLAF, PCNA, PDLIM3, PEA15, PLAT, PLOD2, PLPP2, PNN, PODXL, POLG2, POU2AF1,
PSMC6, PSMD14, PSRC1, PTN, PTTG1, PURA, RAP2A, RBM25, RCAN1, RESF1, RGS5, RRAGD, RSF1, S100P, SATB2, SCG5, SCGB1D2, SCGB2A1, SCGB2A2, SCRIB, SGK1, SHTN1, SLC25A32, SLC29A2, SLC2A10,
SLCO1B3, SLPI, SMARCA2, SMC2, SOBP, SORD, SOX11, SOX17, SPRED2, SPRY2, STC1, SYNCRIP, SYNJ2, SYNM, TACSTD2, TARDBP, TBC1D4, TBC1D5, TCF21, TCF4, TCL1A, TDO2, TFF1, TFF3, TFR2,
THEM6, TMEM87A, TMPRSS4, TNC, TNFRSF21, TOP2B, TRAF3, TRIM36, TXNDC9, UCHL3, UCP2, UGT2B28, UPK1B, VOPP1, VRK1, WEE1, WIPF1, WT1, ZDHHC14, ZDHHC6, ZWINT

Down-regulated or lower (245):
S100A10, EIF1AY, SERPINB1, OLFML2A, TUFT1, RNASE1, DNAJC12, STXBP2, SSR4, CXCL5, TP53I3, CSTA, EFNA1, HOXC6, NFATC4, FLNA, CPE, ADAMTS1, COL2A1, COL4A1, P4HB, SEL1L3, SMYD3, PRELP, PDZK1IP1,
KRT19, PDLIM2, SHMT2, CHAC1, PNKP, PGLS, ALDH2, APLP2, CYP1B1, CTSG, CCNG2, JCAD, IPO13, SPINK2, SFTPB, FBLN1, CYP26B1, LMNA, GPX7, DUSP1, MXRA7, DDIT4, LTA4H, LSP1, EZR,
PCSK1, PKP1, THBS1, TPSAB1, ZW10, CDKN2C, SERPINB6, CCN2, EHD2, PTP4A1, NEFM, BGN, CHGB, CD34, CDK4, HLA-F, IRF6, FCGRT, YBX3, BCL3, GSE1, CRYBG1, CITED2, PPP1R3C, GAPDH,
COMP, PECR, NEFH, PAPSS2, CRYAB, PLK2, RNH1, RHOBTB3, NDP, CRABP2, SESN1, JPT1, NCF2, AMOTL2, THBS3, SNAP25, REG1A, PGD, CA11, CLEC3B, IGFBP6, BEX3, BSG, TIMP3, PELI1,
SLC6A8, ELN, CTSA, MOXD1, PENK, CKAP4, UPP1, SORBS3, FN1, MAOA, ATP5MC2, SNX7, ACVR1B, MMP7, P2RX4, SFTPA2, RHOB, DAZAP2, CCN1, ORM1, RRAGA, COLEC12, SERPINB2, DDAH2, FXYD2,
FSTL1, HOMER3, GJA1, NPTX2, AVPI1, MYO1B, IFITM3, INSM1, ASS1, MID1, CLDN1, SLC75A1, BEX1, RGCC, QTRT1, SPON2, CKM, DAPK1, SDC2, SPP1, PAPSS1, STOM, CEBPB, BTG1, TUBB2A,
HTRA1, CAPN2, CD248, PLXNB2, COXFA4L2, RRAS, TMEM45A, NPY, ACLY, ITGAM, EMP3, PRR5, DDX3Y, CRIP1, ALOX5AP, GNS, OXA1L, LAPTM4A, NRIP3, CD40, HMOX1, NFATC3, CD99, AHNAK, ADIPOQ,
MAP4K4, GRN, NOTCH1, RPS5, MGLL, SAT1, STAB1, NID1, LGALS1, ADGRG2, JAG1, PTPN13, IFITM2, BPHL, TARP, COL6A1, RIOK3, EEF1A2, FOXD1, DDIT3, CIB1, TPSB2, LPL, SLC5A6, SIRT3,
BICC1, COL6A2, RPS4Y1, KRT1, CYB5A, PRUNE2, S100A9, MCOLN1, CD37, KDM5D, ITGA5, PMEPA1, RBP4, S100A8, ATF4, FLG, ARFGAP3, ATF3, P3H2, VAMP8, BTG2, CPM, IFITM1, PXDN, ELANE,
CKB, SLC3A1, GULP1, VSIG4, FOSL2, SLC25A6, OSR2, NEU1, NNMT, NOTCH3, RAB13, INHBA, CARMIL1, PYCARD, GAS1, ECM1, NXN, TGFB1, ANGPTL2, CD93

Set: Sitagliptin
